octopamine-6491
Homo sapiens, Harmonizome dataset CMAP Signatures of Differentially Expressed Genes for Small Molecules

Set type: small molecule perturbation
Association: gene-small molecule associations by differential expression of gene following small molecule perturbation
Measurement: gene expression by microarray

Increased expression (99):
- ACBD4 (acyl-CoA binding domain containing 4)
- AKT3 (AKT serine/threonine kinase 3)
- ALDOB (aldolase, fructose-bisphosphate B)
- ALOX12B (arachidonate 12-lipoxygenase, 12R type)
- ALS2CL (ALS2 C-terminal like)
- APC2 (APC regulator of Wnt signaling pathway 2)
- APOM (apolipoprotein M)
- CA9 (carbonic anhydrase 9)
- CAMK4 (calcium/calmodulin dependent protein kinase IV)
- CAV2 (caveolin 2)
- CCDC40 (coiled-coil domain 40 molecular ruler complex subunit)
- CCDC85B (coiled-coil domain containing 85B)
- CCN6 (cellular communication network factor 6)
- CCT8 (chaperonin containing TCP1 subunit 8)
- CD6 (CD6 molecule)
- CDH2 (cadherin 2)
- CFAP410 (cilia and flagella associated protein 410)
- CFAP70 (cilia and flagella associated protein 70)
- CLGN (calmegin)
- CSF1 (colony stimulating factor 1)
- CWF19L1 (CWF19 like cell cycle control factor 1)
- CYP1A2 (cytochrome P450 family 1 subfamily A member 2)
- DDX3X (DEAD-box helicase 3 X-linked)
- DIRAS3 (DIRAS family GTPase 3)
- DNPH1 (2'-deoxynucleoside 5'-phosphate N-hydrolase 1)
- DPYS (dihydropyrimidinase)
- EFNA3 (ephrin A3)
- EIF2S2 (eukaryotic translation initiation factor 2 subunit beta)
- EPM2A (EPM2A glucan phosphatase, laforin)
- F5 (coagulation factor V)
- FBXW10B (F-box and WD repeat domain containing 10B)
- FGF2 (fibroblast growth factor 2)
- FOLR1 (folate receptor alpha)
- GALR3 (galanin receptor 3)
- GBP2 (guanylate binding protein 2)
- GCNT2 (glucosaminyl (N-acetyl) transferase 2 (I blood group))
- GKN1 (gastrokine 1)
- GLUL (glutamate-ammonia ligase)
- GNAQ (G protein subunit alpha q)
- GNG13 (G protein subunit gamma 13)
- GNRHR (gonadotropin releasing hormone receptor)
- GYG2 (glycogenin 2)
- H4C4 (H4 clustered histone 4)
- HP1BP3 (heterochromatin protein 1 binding protein 3)
- HSD3B1 (hydroxy-delta-5-steroid dehydrogenase, 3 beta- and steroid delta-isomerase 1)
- ICAM1 (intercellular adhesion molecule 1)
- IFIT5 (interferon induced protein with tetratricopeptide repeats 5)
- IKZF1 (IKAROS family zinc finger 1)
- ISG20 (interferon stimulated exonuclease gene 20)
- KCTD20 (potassium channel tetramerization domain containing 20)
- KLF12 (KLF transcription factor 12)
- KLRB1 (killer cell lectin like receptor B1)
- KRT24 (keratin 24)
- KSR1 (kinase suppressor of ras 1)
- LINC03124 (long independently transcribed non-coding RNA 3124)
- LMF2 (lipase maturation factor 2)
- LRP1 (LDL receptor related protein 1)
- MAPK13 (mitogen-activated protein kinase 13)
- MASP2 (MBL associated serine protease 2)
- MAST2 (microtubule associated serine/threonine kinase 2)
- MBNL2 (muscleblind like splicing regulator 2)
- MPL (MPL proto-oncogene, thrombopoietin receptor)
- MST1 (macrophage stimulating 1)
- MYH14 (myosin heavy chain 14)
- MYL4 (myosin light chain 4)
- MYO7A (myosin VIIA)
- NDUFAF7 (NADH:ubiquinone oxidoreductase complex assembly factor 7)
- NEUROD1 (neuronal differentiation 1)
- NOL10 (nucleolar protein 10)
- NPR3 (natriuretic peptide receptor 3)
- NREP (neuronal regeneration related protein)
- PART1 (prostate androgen-regulated transcript 1)
- PDE4DIP (phosphodiesterase 4D interacting protein)
- PHF8 (PHD finger protein 8)
- PHLDB1 (pleckstrin homology like domain family B member 1)
- PLCD1 (phospholipase C delta 1)
- PTGER3 (prostaglandin E receptor 3)
- RALGAPA1 (Ral GTPase activating protein catalytic subunit alpha 1)
- RANGAP1 (Ran GTPase activating protein 1)
- RBMS2 (RNA binding motif single stranded interacting protein 2)
- RDH8 (retinol dehydrogenase 8)
- RER1 (retention in endoplasmic reticulum sorting receptor 1)
- RRAGB (Ras related GTP binding B)
- RUNX1 (RUNX family transcription factor 1)
- SAMD9 (sterile alpha motif domain containing 9)
- SH3BP2 (SH3 domain binding protein 2)
- SLC22A7 (solute carrier family 22 member 7)
- SLC30A3 (solute carrier family 30 member 3)
- SMYD2 (SET and MYND domain containing 2)
- SPOCK2 (SPARC (osteonectin), cwcv and kazal like domains proteoglycan 2)
- TCTN1 (tectonic family member 1)
- TIMP3 (TIMP metallopeptidase inhibitor 3)
- TRIM10 (tripartite motif containing 10)
- WDR62 (WD repeat domain 62)
- WHR1 (winged helix repair factor 1)
- WNT2 (Wnt family member 2)
- WSCD1 (WSC domain sialate O sulfotransferase 1)
- YY2 (YY2 transcription factor)
- ZBTB48 (zinc finger and BTB domain containing 48)

Decreased expression (100):
ACSF2, ACTL8, ADGRG2, ANKRD36, ARHGAP45, ARMC6, ARR3, ASPSCR1, ATAD3A, B4GALT3, BIRC7, C1QTNF3, C5AR2, CAPN5, CCNL2, CCP110, CCZ1B, CLEC16A, COX6A2, CRELD1, CYP4F11, DCAF13, DDIT3, DGKE, DOCK4,
DYNC2H1, EDC3, FAM186A, FBXL6, GADD45G, GLI3, GRPR, GTF2A1, H4C6, HAMP, HIRA, HOXB2, HYI, IFT81, IGFBP6, INF2, KCNMB4, KCNS1, KLHL25, LCP1, LMNB1, LRCH1, LRRC20, MAP3K1, MCOLN3,
METTL16, MGC12488, MMP2, MRNIP, MXD3, N4BP3, NECAB3, NOL12, NR1H2, ONECUT2, OR7E47P, PCK1, PDE6B, PDGFD, PDK4, PLD2, PPP4R3B, PRAF2, PRRG4, QPCT, RAB11FIP5, RGS2, RNF123, RNF2, RPAP1,
RPGRIP1L, SAYSD1, SH2D4A, SHARPIN, SLC47A1, SLC68A1, SOX3, SPACA9, SPSB1, SREK1IP1, STAG3L4, STIM1, SUV39H2, SUZ12P1, SYBU, TNFSF13, TRAIP, UBQLN4, VPS50, ZC3H12A, ZDHHC14, ZNF432, ZNF747, ZNF862, ZXDC
